Albendazole-62 mg/kg in Corn Oil-Rat-Liver-1d
Rattus norvegicus, Enrichr library DrugMatrix

Set type: genes differentially expressed in rat or human cells and tissues after a compound
Resource: https://ntp.niehs.nih.gov/drugmatrix/

Up-regulated or higher (296):
Srm, Nedd8, Itih3, Serpina3c, Tprg1l, Vtn, Havcr1, Gchfr, Rps20, Vps25, Ywhah, Mmp2, Cfl1, Cyp1a1, C9, Tmem97, Atp5mc2, Rps8, Gck, Ssr2, Rbis, Dhrs3, Dstn, Slc25a20, Haao,
Sdf4, Rbm8a, Pdia4, Serpind1, Csad, Akr1c3, Lgals3, Scp2, Apoa5, Rpl10a, Tnfrsf9, C1qa, RGD1564906, Hmgcr, Mst1, Ndufa5, P4hb, Chrnb3, Rnf139, Lyve1, Med1, Rack1, Timm13, Col4a1, Calm2,
Fh, Fads1, Itpa, Ebp, Tubb4b, Hibadh, Vps29, Atp5pb, Ppp4r3a, Irf7, Prdx1, Cyp2a2, Inhbe, Mlycd, Stat3, Gjb1, Spp2, Gadd45a, Rnf5, Pbld1, Atp5mc3, Perp, Adh1c, Faap24, Clec4f,
Prdx2, Tln1, C1qb, Gstm1, Mdh2, Smco4, Proc, Lcn2, Rhcg, Fgf9, Ndufb11, Ctss, Dnajc12, Dpys, Hmgcs1, Kcna2, Sec23b, Akr1d1, Cyp51, Akr1c14, Kdelr1, Cd74, Tyrobp, Cela1, Sec11c,
Enpp2, LOC302085, Diaph1, Plg, Ace, Irf9, Snrpel1, Pabir1, Ccl6, Lcat, Selenow, Psmb10, Stradb, Aif1, Lamp2, Cyp4f6, Srsf11, Vdac2, Usp18, Cyp7a1, Gfm1, Cfi, Dapk1, Fabp7, Rnaset2,
Nptxr, Nsdhl, Pld2, Mrfap1, Msmo1, Cyb5b, Tuba1b, Pgrmc1, Dcxr, Bcap31, Alb, Smim14, Adora3, Npc2, Cldn3, Notch2, Ldhal1, Tfg, Banf1, Adi1, Tubb5, Rpl23, Fth1, RGD1561181, Txn1,
Ifit2, Slc25a3, Uqcrh, Hrg, Tns1, Rps19, Ang, Sod1, Zfp418, Ttn, Popdc2, Ybx1, C1h19orf12, Canx, Pi16, Spcs3, Gpnmb, Asxl1, Oasl, RGD1565157, Serpina10, Smpd1, Psme1, Ephx1, Scn4a,
Acox2, Nqo1, Stbd1, Tmed10, Zfhx4, Tagln2, Chst10, Cyp3a23-3a1, Mif, Rab5if, Gtf2h5, Ndufb10, Stmp1, Tnf, Nipsnap3a, Oas1k, Fbxw5, Idi1, Cp, Pecr, Snx3, RT1-Da, Pgam1, Cxcl9, Ebpl,
Cox5a, Pkdcc, Serpina3n, Glmp, C4bpb, Apoa1, Rps11, C1qbp, Mvk, Rheb, Atp5mf, Cmpk1, Csrp1, Cyb5a, Plbd2, Nme1, Kynu, Gabarap, Glod5, Alpk3, Fetub, Rps6, Acss2, Slc22a18, Ifit3,
Hmga2, Ghdc, Apoc1, Ppp2r1b, C1s, Pigr, Psme2, Rnasek, Vkorc1, Samd9, Pyroxd2, Dennd5a, C1qc, Papss1, Nlgn2, Mgat3, F5, Tsku, Grn, Stat2, Fmo5, Capn15, UGT1A6, Lgals3bp, SULT1C1,
Qprt, Cept1, Cops9, Tpt1, Dusp2, Mpst, Nomo1, Serpinb9, Ifit1, Nme2, Pemt, Tmed2, Gamt, Cbs, Il1rap, Hmgn1, Pon2, Micos10, Fabp1, Rai14, Myh9, Kmt2b, Sec11a, Avpr1a, Ube2l6,
Hp, Rpsa, Tmem254, Fem1b, Stard7, Mterf4, Hnrnpm, Copz1, Wbp2, Plac8, LOC100910973, Macroh2a1, Rpl29, Pnp, Cyp1a2, Stmn1, Bri3, Abhd14b, Itih4, Emc3, Rdh11

Down-regulated or lower (304):
Bsg, Ubqln1, Btg2, Srrm2, Alas2, Abcb11, Pxmp4, Hsd17b6, Upb1, Ppa1, Lmbrd1, Tpsb2, Khk, Gspt1, Eif2s1, Usp3, Wfdc2, Mtarc1, Rps10, Pc, Gckr, Fam120a, Pgap6, Tmem126a, RGD1565889,
Mfsd2a, Aspg, Slc25a30, Sult1e1, Abcc2, Ndufb5, Hspa5, Btf3, Adtrp, Acadvl, Echdc2, Hal, Plk2, Hprt1, Tram1, Lypla1, Mrps23, Pacc1, Prodh2, Atp5f1a, Rcbtb2, Hsd17b10, Nr0b2, Cyp2c6, Gls2,
Nubp1, LOC685548, Prdx4, Tmem147, Selenop, Rpl10, Tmem176a, Ptgr1, Gda, Crym, Coq10a, Pon1, RGD1309362, Prkd3, Serpina3m, Yrdc, Grhpr, Hacl1, Acadm, Aldh3a2, Bnip3l, Rpl6, G6pc1, Suclg1, Ndufb8,
Marchf6, Arhgef19, Abca8a, Ndufv2, Echs1, Rps17, Mrpl16, Cavin3, Lamtor2, Slc37a4, Sdhb, Pttg1ip, Dus1l, Uxt, Aldh6a1, Tars1, Zfp36l1, Cdc50a, Mgat4b, Mcee, Nap1l4, Pah, Pfdn5, Rrp7a, Sult1a1,
Ugp2, Ltap1, Nr1h4, Ehhadh, Gc, Hspe1, Fasn, Orm1, Rnf130, Tmem205, Pck1, Mpc1, Gbe1, Ugt2b15, Gsta2, Psmb7, Prodh1, Npm1, Ddc, Sccpdh, Psmd13, Adamtsl4, C17h6orf62-ps1, Ldha, Ca3,
Ppp1r3c, Hbs1l, Timm8a1, Cdc42, Cpb2, Macrod1, Cyp3a18, Esd, Iah1, Ahcy, Rab29, Trap1, Cyp2e1, Pccb, Bkgd, Rnase4, Acsl1, Glul, Pdia3, Tln2, Pdk1, Abcc6, Mgst1, Cul3, Mat1a,
Mal2, Naxd, Cdh1, Washc3, Fbp1, Sds, Apoa2, Mag, Rarres2, Sypl1, Adhfe1, Azgp1, Atp5mc1, Ephx2, Txndc15, G0s2, Tmem14c, Acsl4, Swi5, Nr1h3, Clpx, Helz2, Nsun2, Pts, Amfr,
Psmb3, Atp5f1c, Slpi, Pklr, Cox7a2l, Ube2b, Lage3, Nrep, Ctsf, Cisd1, Dars1, Hsd17b2, Psme4, Rbp1, Erlin1, Gcgr, Cox7b, Nit2, Cyp17a1, Gnpnat1, Anapc11, Rpl39, Psmc2, Slc25a25, Psmb4,
Apcs, Mrps35, Cdv3l1, Stac3, Acaa1b, Adipor2, Msrb1, Hspa8, Rmnd5a, Apoe, Gclc, Sephs2, Kat2b, Slco2b1, Mtarc2, Serping1, Znrf1, Ftcd, Otc, Alcam, Coa5, Ammecr1l, Dgat2, Ttc1, Aadat,
Serp1, Asgr2, Mgmt, Gk, Klkb1, Acadl, Dhrs1, Cdo1, Lrp1, Ube2z, Enpp3, Pex13, Gnb1, Prph, Acaa2, Cyp2c11, Sar1b, Cd36, Mrpl9, Pmvk, St3gal6, Tat, Pxmp2, Gnmt, Cd302,
Osgin1, Nit1, Gne, Pdia5, Insyn1, Cd14, Nudt4, Gsta3, Ier2, Uox, Uso1, Ibsp, Crb3, Psma2, Tacr1, Tbca, Larp4b, Cxcl12, Pnrc1, Shmt2, Tst, Srsf5, Baat, Fahd2a, Ccdc47,
Atp6v0b, Eef1b2, Dpyd, Ubl3, Phb2, Eif5, Fads2, Acox1, Rida, Decr1, Srd5a1, Ccdc126, Asic3, Oaf, Ethe1, Rnls, Creg1, Cmbl, Psmd2, Hadhb, Serf2, Fbxo9, HSD3B, Nfe2l2, Tmem150a,
Map2k5, Slc66a2, Comt, Cyp2c22
